Organism: Homo sapiens
Source: Harmonizome dataset Tahoe Therapeutics Tahoe 100M Perturbation Atlas
Set type: drug perturbation
Association: gene-drug perturbation associations by differential expression of gene following drug perturbation
Measurement: gene expression by RNA-seq

Increased expression (100):
- LMO7 (LIM domain 7)
- AKAP13 (A-kinase anchoring protein 13)
- FNDC3B (fibronectin type III domain containing 3B)
- PPP1R15A (protein phosphatase 1 regulatory subunit 15A)
- DST (dystonin)
- EXT1 (exostosin glycosyltransferase 1)
- SMAD3 (SMAD family member 3)
- IFIT2 (interferon induced protein with tetratricopeptide repeats 2)
- SPTBN1 (spectrin beta, non-erythrocytic 1)
- MLPH (melanophilin)
- INTS6 (integrator complex subunit 6)
- PDZD8 (PDZ domain containing 8)
- RNF213 (ring finger protein 213)
- NFAT5 (nuclear factor of activated T cells 5)
- DSCAM (DS cell adhesion molecule)
- ZSWIM6 (zinc finger SWIM-type containing 6)
- HIVEP2 (HIVEP zinc finger 2)
- PLSCR2 (phospholipid scramblase 2)
- STS (steroid sulfatase)
- HKDC1 (hexokinase domain containing 1)
- SLC2A1 (solute carrier family 2 member 1)
- PACSIN2 (protein kinase C and casein kinase substrate in neurons 2)
- C6orf132 (chromosome 6 open reading frame 132)
- HNRNPA1 (heterogeneous nuclear ribonucleoprotein A1)
- KIF16B (kinesin family member 16B)
- GULP1 (GULP PTB domain containing engulfment adaptor 1)
- FNIP2 (folliculin interacting protein 2)
- IFIT1 (interferon induced protein with tetratricopeptide repeats 1)
- DNAJC3 (DnaJ heat shock protein family (Hsp40) member C3)
- MCU (mitochondrial calcium uniporter)
- CTNNA1 (catenin alpha 1)
- DPP4 (dipeptidyl peptidase 4)
- PADI1 (peptidyl arginine deiminase 1)
- IFIT3 (interferon induced protein with tetratricopeptide repeats 3)
- SIPA1L2 (signal induced proliferation associated 1 like 2)
- VEGFA (vascular endothelial growth factor A)
- SEPTIN9 (septin 9)
- MCL1 (MCL1 apoptosis regulator, BCL2 family member)
- DSCAML1 (DS cell adhesion molecule like 1)
- SIK3 (SIK family kinase 3)
- ITGA2 (integrin subunit alpha 2)
- CEMIP2 (cell migration inducing hyaluronidase 2)
- SUPT6H (SPT6 homolog, histone chaperone and transcription elongation factor)
- RND3 (Rho family GTPase 3)
- DIP2B (DIP2 acetate--CoA ligase B (putative))
- LPP (LIM domain containing preferred translocation partner in lipoma)
- EIF4G1 (eukaryotic translation initiation factor 4 gamma 1)
- DNAJC15 (DnaJ heat shock protein family (Hsp40) member C15)
- TMC5 (transmembrane channel like 5)
- CDHR2 (cadherin related family member 2)
- ZHX2 (zinc fingers and homeoboxes 2)
- TMEM65 (transmembrane protein 65)
- ERN1 (endoplasmic reticulum to nucleus signaling 1)
- AEBP2 (AE binding protein 2)
- SPTAN1 (spectrin alpha, non-erythrocytic 1)
- MUC20 (mucin 20, cell surface associated)
- DNAJA1 (DnaJ heat shock protein family (Hsp40) member A1)
- HNRNPU (heterogeneous nuclear ribonucleoprotein U)
- RFFL (ring finger and FYVE like domain containing E3 ubiquitin protein ligase)
- KRT19 (keratin 19)
- IRS2 (insulin receptor substrate 2)
- UBAP2 (ubiquitin associated protein 2)
- PITPNC1 (phosphatidylinositol transfer protein cytoplasmic 1)
- UGCG (UDP-glucose ceramide glucosyltransferase)
- CATSPERB (catsper channel auxiliary subunit beta)
- APOL1 (apolipoprotein L1)
- HSP90AA1 (heat shock protein 90 alpha family class A member 1)
- ITGA3 (integrin subunit alpha 3)
- TRIO (trio Rho guanine nucleotide exchange factor)
- EPB41L1 (erythrocyte membrane protein band 4.1 like 1)
- HSPH1 (heat shock protein family H (Hsp110) member 1)
- KYNU (kynureninase)
- RHBDF2 (rhomboid 5 homolog 2)
- BNIP3L (BCL2 interacting protein 3 like)
- ACIN1 (apoptotic chromatin condensation inducer 1)
- PPARG (peroxisome proliferator activated receptor gamma)
- MGAT5 (alpha-1,6-mannosylglycoprotein 6-beta-N-acetylglucosaminyltransferase)
- POU2F2 (POU class 2 homeobox 2)
- CTNNB1 (catenin beta 1)
- PLOD2 (procollagen-lysine,2-oxoglutarate 5-dioxygenase 2)
- JMJD1C (jumonji domain containing 1C)
- KAT6B (lysine acetyltransferase 6B)
- SPINK1 (serine peptidase inhibitor Kazal type 1)
- DCBLD2 (discoidin, CUB and LCCL domain containing 2)
- MYH14 (myosin heavy chain 14)
- OAS2 (2'-5'-oligoadenylate synthetase 2)
- RAD23B (RAD23 nucleotide excision repair protein B)
- HSPA8 (heat shock protein family A (Hsp70) member 8)
- CLOCK (clock circadian regulator)
- NTN4 (netrin 4)
- TACSTD2 (tumor associated calcium signal transducer 2)
- GK (glycerol kinase)
- MYO5B (myosin VB)
- PHF3 (PHD finger protein 3)
- ABCA1 (ATP binding cassette subfamily A member 1)
- LHFPL2 (LHFPL tetraspan subfamily member 2)
- RABGEF1 (RAB guanine nucleotide exchange factor 1)
- CEMIP (cell migration inducing hyaluronidase 1)
- IGFBP3 (insulin like growth factor binding protein 3)
- BSDC1 (BSD domain containing 1)

Decreased expression (100):
- HSP90B1 (heat shock protein 90 beta family member 1)
- RUNX1 (RUNX family transcription factor 1)
- B2M (beta-2-microglobulin)
- STAT1 (signal transducer and activator of transcription 1)
- TPT1 (tumor protein, translationally-controlled 1)
- CHST11 (carbohydrate sulfotransferase 11)
- SNTB1 (syntrophin beta 1)
- RHOBTB3 (Rho related BTB domain containing 3)
- ITGA6 (integrin subunit alpha 6)
- ANXA2 (annexin A2)
- PARP14 (poly(ADP-ribose) polymerase family member 14)
- ZMYND8 (zinc finger MYND-type containing 8)
- GAPDH (glyceraldehyde-3-phosphate dehydrogenase)
- RBM39 (RNA binding motif protein 39)
- ZBTB20 (zinc finger and BTB domain containing 20)
- EPSTI1 (epithelial stromal interaction 1)
- HLA-B (major histocompatibility complex, class I, B)
- ATP11A (ATPase phospholipid transporting 11A)
- SPATA13 (spermatogenesis associated 13)
- SCD (stearoyl-CoA desaturase)
- PARP4 (poly(ADP-ribose) polymerase family member 4)
- EGR1 (early growth response 1)
- FTL (ferritin light chain)
- H1-0 (H1.0 linker histone)
- ELF3 (E74 like ETS transcription factor 3)
- PLSCR1 (phospholipid scramblase 1)
- HLA-C (major histocompatibility complex, class I, C)
- TOP2A (DNA topoisomerase II alpha)
- ZMYM2 (zinc finger MYM-type containing 2)
- PIBF1 (progesterone immunomodulatory binding factor 1)
- ANKRD10 (ankyrin repeat domain 10)
- RPL35A (ribosomal protein L35a)
- MEIS2 (Meis homeobox 2)
- DIAPH3 (diaphanous related formin 3)
- MKI67 (marker of proliferation Ki-67)
- WSB1 (WD repeat and SOCS box containing 1)
- PAN3 (poly(A) specific ribonuclease subunit PAN3)
- ARHGAP26 (Rho GTPase activating protein 26)
- NCKAP5 (NCK associated protein 5)
- ABHD2 (abhydrolase domain containing 2, acylglycerol lipase)
- RPS6 (ribosomal protein S6)
- TMEM62 (transmembrane protein 62)
- ARHGEF38 (Rho guanine nucleotide exchange factor 38)
- XAF1 (XIAP associated factor 1)
- SQSTM1 (sequestosome 1)
- PATJ (PATJ crumbs cell polarity complex component)
- ARL6IP1 (ARL6 interacting reticulophagy regulator 1)
- GCLC (glutamate-cysteine ligase catalytic subunit)
- NF1 (neurofibromin 1)
- CDC42BPA (CDC42 binding protein kinase alpha)
- PTMA (prothymosin alpha)
- SLC12A2 (solute carrier family 12 member 2)
- CDK6 (cyclin dependent kinase 6)
- MECOM (MDS1 and EVI1 complex locus)
- EIF1 (eukaryotic translation initiation factor 1)
- AHI1 (Abelson helper integration site 1)
- RABGAP1L (RAB GTPase activating protein 1 like)
- HDAC4 (histone deacetylase 4)
- BRCA2 (BRCA2 DNA repair associated)
- CCNL1 (cyclin L1)
- PLCB1 (phospholipase C beta 1)
- VPS13B (vacuolar protein sorting 13 homolog B)
- UBL3 (ubiquitin like 3)
- SPATS2L (spermatogenesis associated serine rich 2 like)
- GSK3B (glycogen synthase kinase 3 beta)
- AP3B1 (adaptor related protein complex 3 subunit beta 1)
- MBD5 (methyl-CpG binding domain protein 5)
- TNS4 (tensin 4)
- SPRED1 (sprouty related EVH1 domain containing 1)
- HBS1L (HBS1 like translational GTPase)
- CENPF (centromere protein F)
- RASSF6 (Ras association domain family member 6)
- EPHB2 (EPH receptor B2)
- FOXP1 (forkhead box P1)
- TXNIP (thioredoxin interacting protein)
- FNDC3A (fibronectin type III domain containing 3A)
- VMP1 (vacuole membrane protein 1)
- YWHAZ (tyrosine 3-monooxygenase/tryptophan 5-monooxygenase activation protein zeta)
- CAMK2D (calcium/calmodulin dependent protein kinase II delta)
- VOPP1 (VOPP1 WW domain binding protein)
- P4HA1 (prolyl 4-hydroxylase subunit alpha 1)
- PTBP3 (polypyrimidine tract binding protein 3)
- SLC7A1 (solute carrier family 7 member 1)
- PTEN (phosphatase and tensin homolog)
- CPEB4 (cytoplasmic polyadenylation element binding protein 4)
- RNF43 (ring finger protein 43)
- GNAS (GNAS complex locus)
- ABLIM1 (actin binding LIM protein 1)
- MACC1 (MET transcriptional regulator MACC1)
- ARF1 (ARF GTPase 1)
- NCOA7 (nuclear receptor coactivator 7)
- PDIA3 (protein disulfide isomerase family A member 3)
- NIPBL (NIPBL cohesin loading factor)
- LOC112694756 (uncharaterized LOC112694756)
- AHNAK (AHNAK nucleoprotein)
- PCK1 (phosphoenolpyruvate carboxykinase 1)
- WDR45B (WD repeat domain 45B)
- UGGT2 (UDP-glucose glycoprotein glucosyltransferase 2)
- VCL (vinculin)
- NKD1 (NKD inhibitor of Wnt signaling pathway 1)

Gene list: Elimusertib hydrochloride_COLO 205
Elimusertib hydrochloride perturbation in COLO 205 cell line (Tahoe Therapeutics)
